Gene set: LJP007 A549 24H-bosutinib-10
Species: Homo sapiens
Database: Enrichr library LINCS L1000 Chem Pert
Set type: genes differentially expressed after treatment with a drug or compound
Resource: https://clue.io/

Up-regulated or higher (25):
- ABAT (4-aminobutyrate aminotransferase)
- CYP51A1 (cytochrome P450 family 51 subfamily A member 1)
- DDX3Y (DEAD-box helicase 3 Y-linked)
- EBP (EBP cholestenol delta-isomerase)
- EIF1AY (eukaryotic translation initiation factor 1A Y-linked)
- FAS (Fas cell surface death receptor)
- GADD45A (growth arrest and DNA damage inducible alpha)
- GLS (glutaminase)
- HMGCR (3-hydroxy-3-methylglutaryl-CoA reductase)
- HMGCS1 (3-hydroxy-3-methylglutaryl-CoA synthase 1)
- HTATIP2 (HIV-1 Tat interactive protein 2)
- KDM5D (lysine demethylase 5D)
- LSS (lanosterol synthase)
- MSMO1 (methylsterol monooxygenase 1)
- PHYH (phytanoyl-CoA 2-hydroxylase)
- PYCARD (PYD and CARD domain containing)
- RAB40B (RAB40B, member RAS oncogene family)
- SC5D (sterol-C5-desaturase)
- SELENOP (selenoprotein P)
- SLC2A6 (solute carrier family 2 member 6)
- SQLE (squalene epoxidase)
- SYNGR3 (synaptogyrin 3)
- TMEM135 (transmembrane protein 135)
- TRIB3 (tribbles pseudokinase 3)
- UCP2 (uncoupling protein 2)

Down-regulated or lower (31):
ADH1B, ARL4C, AURKB, BRCA1, CCNA2, CCNB1, CDK1, CEMIP, CENPU, CXCL12, CXCL8, ETV1, IGF1, LDB2, MELK, NIBAN1, NUP107, PLAT, POLE2, PRIM1, RFC2, RFC3, RFC5, RGS2, RHOBTB3,
RPA3, RRM2, S100A7, S100A9, SFRP4, TNC
